Gene list: CPC006 HT29 24H-pf 750-80.0
Species: Homo sapiens
Database: Enrichr library LINCS L1000 Chem Pert
Set type: genes differentially expressed after treatment with a drug or compound
Resource: https://clue.io/

Up-regulated or higher (177):
ACTG1, ADCYAP1, ADH5, AKR1C2, ALDOB, ALG12, ANGPT2, ANKRD12, ANP32A, ANXA2P1, ANXA2P2, APEH, APOE, ARHGEF3, ASRGL1, ATAD2, ATP11B, ATP6V1C1, BCKDK, BCL6, BNC2, BRD3OS, BTBD2, BTF3P11, C2CD5,
C5, CABP5, CACYBP, CAV2, CAV3, CBFA2T2, CBLL1, CCDC144A, CCKAR, CCL25, CCR9, CD40, CD81, CDC14A, CDC20, CDHR1, CEP72, CEP76, CERS6, CFH, CHRD, CHRDL1, CHRNA9, CLN3, CLPX,
CNKSR1, CNTN1, COL8A2, CORO2B, CORT, COTL1, CPD, CRBN, CREB1, CRTAP, CRTC3, CRY2, CSDE1, CTRB2, CYP2E1, CYP2W1, CZIB, DCAF10, DCAF11, DDX18, DLEC1, DLGAP4, DNAJC6, DNMT3L, DOCK6,
DPM2, DRD2, DSG2, DYNC2LI1, EDA, EDEM3, EIF3A, EP300, EPHA3, EPN2, EPOR, ERC2, ERGIC3, ERLIN1, ETV2, EZH1, FAM53C, FBXL12, FBXO11, FBXO9, FCAR, FDFT1, FLT1, FOXRED2, FRMPD1,
FSCN1, GCFC2, GDI2, GFI1, GRID2, GRIK5, GRM4, GTSE1, H2BC8, HCG9, HLF, HNF4G, HOMER2, HSD17B11, ICAM3, ID2, IFT122, IGF1R, IL22RA1, ITSN2, JPT2, JUN, KIF15, MAIP1, MARS1,
MNAT1, MPC2, MPIG6B, NAXD, NOTCH1, PAX4, PCDH1, PCDH7, PDLIM1, PKP3, PLCE1, PLP1, PLS1, PLS3, PMM2, POLD4, POLE2, PPARG, PRKAG2, PROS1, PTGDR, PTK2B, RAC2, REEP5, RFX1,
RPA2, RRP8, RSU1, SDHAF3, SIRT3, SLC25A13, SLC27A3, SMC1A, SNCA, SPACA9, SSBP2, STIMATE, STK10, STXBP2, TBC1D1, TCERG1, THAP11, TMEM39B, TRIM13, USP14, UTP25, VAV3, VWA7, YJU2, ZNF783,
ZNHIT2, ZWINT

Down-regulated or lower (215):
ACOT13, ACTA1, ACTB, ACTR5, ADAM3A, ADAM5, ADAMTS7, ADCY1, ADGRA2, ADGRE3, ADRB2, ADSS2, AHCYL2, AKAP8L, ALAD, ALOX12, ALOX12B, ALOX5, AMD1, AMH, ANKHD1, ANKLE2, ANKRD12, ANKRD2, ANKRD36BP2,
ANO10, ANXA2, ANXA3, ANXA5, AP4S1, APAF1, APOA1, APP, APPBP2, ARAP3, ARHGAP26, ARHGDIB, ARHGEF40, ARIH2, ARL1, ARMC8, ARSB, ASB1, ASGR1, ASNS, ASTN1, ATP5MJ, ATP6V1A, ATP6V1D, ATP8B4,
B4GALT7, BACH1, BCAR3, BCKDHB, BCL6, BTN3A1, C7, CACNA1I, CACNG1, CADM4, CALU, CAPRIN1, CCL22, CCNK, CD47, CD84, CD86, CDC123, CDC14A, CDC16, CDH18, CDKL5, CENPA, CES3, CETP,
CHD9, CHRNA4, CIC, CLDN11, CLDN9, CLSTN1, CMA1, CNGB3, CNIH1, CNOT2, CNOT4, COA1, COL4A6, COL5A1, COX5B, COX6A1, CYP2C9, CYP2D6, DAXX, DBN1, DCAKD, DDOST, DDR1, DEGS1, DENND5A,
DLX4, DNAAF1, DNAJC1, DNASE1L1, DOT1L, DUSP3, DYNC1H1, EED, EFHC1, EGFL6, EGFR, EIF4EBP1, EIF4G1, ELF5, ELMO1, ENOPH1, EPHA4, ESRRA, FBN1, FBXO5, FBXW4P1, FCAR, FERMT2, FGF18, FGFR2,
FGFR3, FLJ11292, FOLH1, FRAT1, FRAT2, FUBP1, FXYD3, GABPB1, GABRA5, GABRG2, GAS7, GFI1B, GIP, GK, GMIP, GNAS, GNB3, GNPDA1, GORASP2, GPATCH3, GPLD1, GPM6A, GPR25, GPX7, GRIA3,
GRK3, GSTA1, GTF2A1, GTPBP4, GUCA2B, GUCY1A2, H2AC4, H2AC6, H2AC8, H2BC5, HAL, HAMP, HAVCR1, HMGCS1, HNRNPC, HOXC4, HROB, IKBKE, ITGB5, JMJD6, KIF14, KIFBP, KIR2DS5, KRTAP9-9, LAGE3,
LHCGR, LSR, MRM2, MYL9, NENF, NRAS, NUP133, OXCT1, PAFAH1B3, PCM1, PECR, PIK3R3, PIP4K2B, PMS2P5, PPP1R13B, PSME2, PTK2, PTPN21, PTPRC, RPN1, SACK1E, SATB1, SLC37A4, SMC4, STAT5B,
TENT5A, TFDP1, TGFBR2, TIMM17B, TIMM9, TOR1A, TRAM2, TUBB6, TXNL4B, UBE2A, USP7, WASF3, ZC2HC1C, ZNF83, ZNF862
